Organism: Homo sapiens
Source: Harmonizome dataset NIBR DRUG-seq U2OS MoA Box Gene Expression Profiles
Set type: drug perturbation
Association: gene-drug perturbation associations by differential expression of gene following drug perturbation
Measurement: gene expression by RNA-seq

Increased expression (14):
- RPLP2 (ribosomal protein lateral stalk subunit P2)
- FAU (FAU ubiquitin like and ribosomal protein S30 fusion)
- LGALS1 (galectin 1)
- APRT (adenine phosphoribosyltransferase)
- C19orf33 (chromosome 19 open reading frame 33)
- PSMB3 (proteasome 20S subunit beta 3)
- NDUFA11 (NADH:ubiquinone oxidoreductase subunit A11)
- CRYAB (crystallin alpha B)
- RPL23 (ribosomal protein L23)
- RPL18 (ribosomal protein L18)
- RPL18A (ribosomal protein L18a)
- RPS10 (ribosomal protein S10)
- SSR4 (signal sequence receptor subunit 4)
- COX5B (cytochrome c oxidase subunit 5B)

Decreased expression (21):
MAGI1, GRN, HLA-C, PPY, DHRS2, PGM1, ARF6, RNASEH2A, SLC52A2, CCDC85C, PITPNA, ERLIN1, SLC66A2, HLA-B, LAYN, CLU, PNO1, USP36, CDK11B, PI4KA, CALD1

Gene list: CB-69-DJ58_0.01uM
Dose=0.01uM, Midafotel, NMDA Antagonists targeting GRIN1 (Novartis, 6435801)
Link: https://pubchem.ncbi.nlm.nih.gov/compound/6435801
